Compound: Prestwick-674
Species: Homo sapiens
Database: DSigDB
Evidence: expression signature from Connectivity Map microarrays

Up in MCF7 cells (2):
CYP1A1, CYP1B1
